# AB-02-CF97_0.1uM

Organism: Homo sapiens
Source: Harmonizome dataset NIBR DRUG-seq U2OS MoA Box Gene Expression Profiles
Set type: drug perturbation
Association: gene-drug perturbation associations by differential expression of gene following drug perturbation
Measurement: gene expression by RNA-seq

Dose=0.1uM, CaCCinh-A01, Calcium activated chloride channel 1 inhibitor targeting ANO1 (Novartis, 2898877)

Increased expression (59):
TIMM8B, RPS18, MYL6, ELOB, LSM7, SORCS1, MYL2, RPS15, RPS14, LGALS1, TIMP1, NDUFB10, NDUFB7, S100A9, KRT17, AURKAIP1, RPLP2, LMNA, RPS28, EEF1D, COX8A, NDUFA11, FES, MRPL52, POLR2J,
ECI1, RPL18, UBB, BLVRB, C19orf33, RPS5, POLR2I, GUK1, NDUFA13, ANAPC11, MICOS13, RPS16, PHPT1, NDUFA3, S100A6, SNX8, TIMM17B, MRPL41, PPIB, PAXX, SELENOM, C12orf57, JOSD2, SLC52A2, DMAC2,
NME1, EIF6, NDUFS8, HSPB1, NDUFS7, COX5B, TUBB4B, TUBG1, DPM3

Decreased expression (29):
- COLEC12 (collectin subfamily member 12)
- KMT5B (lysine methyltransferase 5B)
- RAD21 (RAD21 cohesin complex component)
- SLC31A1 (solute carrier family 31 member 1)
- ADNP (activity dependent neuroprotector homeobox)
- GATAD2B (GATA zinc finger domain containing 2B)
- LSM8 (LSM8 homolog, U6 small nuclear RNA associated)
- NBPF1 (NBPF member 1)
- SQLE (squalene epoxidase)
- INIP (INTS3 and NABP interacting protein)
- TBC1D16 (TBC1 domain family member 16)
- CDK5RAP2 (CDK5 regulatory subunit associated protein 2)
- RTRAF (RNA transcription, translation and transport factor)
- SOX9 (SRY-box transcription factor 9)
- TSNAX (translin associated factor X)
- UBE2D1 (ubiquitin conjugating enzyme E2 D1)
- HIPK1 (homeodomain interacting protein kinase 1)
- NSMCE4A (NSE4A component of SMC5/6 complex)
- ZCRB1 (zinc finger CCHC-type and RNA binding motif containing 1)
- PRKAR2B (protein kinase cAMP-dependent type II regulatory subunit beta)
- SACK1D (scaffolding CK1 anchoring protein D)
- SRFBP1 (serum response factor binding protein 1)
- IRX3 (iroquois homeobox 3)
- ABCB7 (ATP binding cassette subfamily B member 7)
- CYB5B (cytochrome b5 type B)
- ABCC4 (ATP binding cassette subfamily C member 4 (PEL blood group))
- ATXN7 (ataxin 7)
- RPRD1A (regulation of nuclear pre-mRNA domain containing 1A)
- ATP6V1G1 (ATPase H+ transporting V1 subunit G1)

Link: https://pubchem.ncbi.nlm.nih.gov/compound/2898877
